Modules of co-essential genes from genome-wide CRISPR screens of cancer cell lines (Wainberg and others, 2021)
Organism: Homo sapiens

Module 80 (enriched for homophilic cell adhesion via plasma membrane adhesion molecules): ABLIM3, APBB3, C5orf66, CAMK2A, CMYA5, DPYSL3, FCHSD1, HBEGF, IRGM, NRG2, PCDH12, PCDHA13, PCDHA3, PCDHA4, PCDHA5, PCDHA6, PCDHA7, PCDHA9, PCDHAC1, PCDHAC2, PCDHB11, PCDHB14, PCDHB15, PCDHB16, PCDHB6, PCDHB7, PCDHGA1, PCDHGA10, PCDHGA11, PCDHGA2, PCDHGA4, PCDHGA5, PCDHGA6, PCDHGA8, PCDHGB1, PCDHGB2, PCDHGB3, PCDHGB4, PCDHGC5, PROB1, PSD2, RELL2, SIL1, SLC23A1, SLC25A2, SLC4A9, TIGD6
Module 81 (enriched for steroid hydroxylase activity): ADCK4, APLP1, APOC1, APOC2, APOC4, APOE, ARHGAP33, ATP1A3, B3GNT8, B9D2, C19orf47, C19orf54, C5AR1, CADM4, CAPNS1, CATSPERG, CBLC, CCDC61, CCDC9, CCDC97, CCER2, CD22, CEACAM16, CEACAM19, CEACAM21, CEACAM4, CEACAM5, CEACAM6, CEACAM7, CEP89, CGB2, CHST8, CIC, CLC, CLIP3, CLPTM1, CNFN, CNTD2, CRX, CXCL17, CYP2A13, CYP2A7, CYP2B6, CYP2F1, CYP2S1, DLL3, DMKN, DMPK, DMRTC2, DPF1, DYRK1B, EID2, EID2B, EML2, ERCC1, ETHE1, ETV2, FAM187B, FAM98C, FBXO46, FCGBP, FFAR1, FFAR2, FFAR3, FGF21, FOSB, FOXA3, FXYD3, FXYD5, FXYD7, GAPDHS, GMFG, GRAMD1A, GRIK5, HCST, HIPK4, HKR1, HPN, IFNL1, IFNL2, IFNL3, IGFL1, IGFL2, IGFL4, IGFLR1, IGSF23, IRGC, ITPKC, KCNK6, KCNN4, KCTD15, KIR2DL1, KLC3, KPTN, LAIR2, LGALS13, LGALS14, LGALS16, LGALS4, LGALS7B, LGI4, LILRA1, LIPE, LRFN1, LRFN3, LRP3, LYPD4, LYPD5, MAG, MAP3K10, MAP4K1, MARK4, MIA, NANOS2, NCCRP1, NFKBID, NPHS1, NUDT19, NUMBL, PAK4, PAPL, PEPD, PGLYRP1, PHLDB3, PINLYP, PLAUR, PLEKHF1, PLEKHG2, PNMAL2, PPP1R14A, PPP1R37, PRR19, PRX, PSG1, PSG11, PSG2, PSG3, PSG4, PSG5, PSG6, PSG8, PSG9, PVR, PVRL2, QPCTL, RAB4B, RABAC1, RASGRP4, RSPH6A, RTN2, RYR1, SBSN, SCGB2B2, SDHAF1, SERTAD3, SHKBP1, SIRT2, SIX5, SLC7A10, SLC7A9, SPACA4, SPRED3, SPTBN4, SRRM5, SULT2B1, SYNE4, TEX101, THAP8, TIMM50, TMEM145, TMEM147, TRAPPC6A, TSHZ3, TTC9B, U2AF1L4, UPK1A, VASP, WDR62, WDR87, WDR88, YIF1B, ZBTB32, ZFAND5, ZFP36, ZNF112, ZNF155, ZNF180, ZNF221, ZNF222, ZNF224, ZNF225, ZNF226, ZNF229, ZNF230, ZNF233, ZNF234, ZNF284, ZNF285, ZNF296, ZNF302, ZNF45, ZNF461, ZNF546, ZNF569, ZNF571, ZNF575, ZNF577, ZNF585B, ZNF599, ZNF780B, ZNF790, ZNF792, ZNF793
Module 82 (enriched for cell-cell adhesion mediated by cadherin): ADAMTS12, ADAMTS16, ADCY2, AGXT2, AHRR, AMACR, ANKRD33B, ANXA2R, BASP1, C1QTNF3, C5orf22, C5orf28, C5orf34, C5orf42, C5orf51, C6, C7, C9, CAPSL, CARD6, CCDC127, CCDC152, CCL28, CDH10, CDH12, CDH18, CDH6, CDH9, CEP72, CMBL, CTNND2, DAB2, DAP, DNAH5, EGFLAM, EXOC3, FAM105A, FAM134B, FAM173B, FASTKD3, FBXL7, FBXO4, FGF10, FYB, GDNF, GHR, GOLPH3, HCN1, ICE1, IL7R, IRX4, LMBRD2, LRRC14B, MROH2B, MTMR12, NIM1K, NKD2, NNT, NPR3, OSMR, OTULIN, OXCT1, PAIP1, PAPD7, PDZD2, PLCXD3, PLEKHG4B, PRDM9, PRLR, PTGER4, RAI14, RANBP3L, ROPN1L, RXFP3, SLC12A7, SLC1A3, SLC45A2, SLC6A18, SLC6A19, SLC6A3, SLC9A3, SPEF2, TAS2R1, TERT, TPPP, TTC23L, TTC33, UBE2QL1, UGT3A1, UGT3A2, ZDHHC11, ZFR
Module 83 (enriched for ATP metabolic process): ABRACL, ARHGAP18, CLVS2, ENPP1, ENPP3, EPB41L2, FABP7, HDDC2, HEY2, IFNGR1, IL22RA2, METTL24, MOXD1, MTFR2, NKAIN2, OLIG3, OR2A4, PDE7B, PHACTR2, PRSS35, RSPO3, SAMD3, SLC22A16, SLC35F1, SMLR1, SOGA3, STX11, TAAR2, TAAR6, TAAR8, TCF21, TMEM200A, TPD52L1, VNN1
Module 84 (enriched for maturation of SSU-rRNA from tricistronic rRNA transcript (SSU-rRNA, 5.8S rRNA, LSU-rRNA)): ABCF1, ABT1, BYSL, DHX16, EXOC2, FARS2, MAP3K7, MRPS18B, NFYA, NOL7, NUP153, PAK1IP1, PFDN6, PPP1R10, PPP1R11, PRPF4B, RIOK1, RPP40, SNRNP48, TBCC, TUBB4B, WDR46
Module 85 (enriched for proteasome core complex): ACAA1, NEIL1, PSMB5, PSMB6, SFMBT2, THAP1
Module 86 (enriched for peptide cross-linking): ACP6, ADAM15, ADAMTS4, ADAMTSL4, AIM2, ANGPTL1, ANKRD34A, ANKRD35, ANKRD45, ANP32E, ANXA9, APCS, APOA1BP, APOA2, AQP10, ARHGAP30, ARHGEF11, ARHGEF2, ATP1A2, ATP8B2, B4GALT3, BGLAP, BNIPL, BOLA1, C1orf105, C1orf110, C1orf189, C1orf43, C1orf54, C1orf56, C1orf61, C2CD4D, CA14, CADM3, CCDC19, CD160, CD1B, CD1C, CD1D, CD1E, CD48, CD5L, CDC42SE1, CELF3, CGN, CHD1L, CIART, CLK2, CREB3L4, CRNN, CRP, CTSK, CTSS, DCST1, DCST2, DDR2, DEDD, DENND1B, DENND4B, DPT, ECM1, EFNA3, EFNA4, ENSA, ETV3, ETV3L, F11R, FAM163A, FAM189B, FAM63A, FAM72B, FCER1G, FCGR1B, FCGR2A, FCGR2B, FCGR3A, FCRL1, FCRL3, FCRL4, FCRL5, FCRLA, FCRLB, FLG2, FMO2, FMO3, FMO5, GABPB2, GATAD2B, GBA, GJA5, GOLPH3L, GPA33, GPATCH4, H2AFJ, HAPLN2, HAX1, HCN3, HDGF, HFE2, HIST2H2AA3, HIST2H2AB, HIST2H2AC, HIST2H2BE, HIST2H2BF, HIST2H3A, HIST2H3D, HIST2H4B, HMGN3, HORMAD1, HRNR, HSPA6, HYDIN, IFI16, IGSF9, IL6R, INSRR, ITGA10, ITLN1, ITLN2, IVL, KCNJ10, KPRP, KRTCAP2, LCE1B, LCE1F, LCE2A, LCE2B, LCE2C, LCE3A, LCE3D, LCE3E, LCE5A, LCE6A, LINGO4, LIX1L, LOR, LRRC52, LRRC71, LYSMD1, METTL18, MEX3A, MLLT11, MPZ, MROH9, MRPL9, MTMR11, MTX1, MUC1, MYOC, NES, NOTCH2NL, NPR1, NR1I3, NTRK1, NUDT17, NUDT4, NUP210L, OAZ3, OR10J5, OR10T2, OR10X1, OR6K2, OR6K6, OR6N1, OR6N2, OTOP1, OTUD7B, PAQR6, PBXIP1, PDE4DIP, PDZK1, PEAR1, PEX11B, PGLYRP3, PGLYRP4, PIAS3, PIP5K1A, PKLR, PLEKHO1, POGK, POLR3GL, PRKAB2, PRR9, PRUNE, PVRL4, RAB25, RFX5, RIIAD1, RIT1, RNF115, RORC, RPTN, RRNAD1, RUSC1, RXFP4, RXRG, S100A1, S100A10, S100A11, S100A12, S100A13, S100A14, S100A16, S100A2, S100A3, S100A4, S100A5, S100A6, S100A8, S100A9, SCAMP3, SCNM1, SELE, SELENBP1, SELP, SEMA4A, SEMA6C, SH2D1B, SHE, SLAMF1, SLAMF6, SLAMF7, SLAMF8, SLC25A44, SLC27A3, SLC50A1, SLC9C2, SNAPIN, SNX27, SPRR1A, SPRR2E, SPRR2G, SPRR3, SPRR4, SPTA1, SV2A, SWT1, SYT11, TBX19, TCHH, TCHHL1, TDRKH, THBS3, THEM4, THEM5, TMCO1, TMEM79, TMOD4, TNFAIP8L2, TNFSF4, TRIM46, TSACC, TSTD1, TTC24, UBQLN4, UHMK1, VANGL2, VSIG8, YY1AP1, ZNF687
Module 87 (enriched for photoreceptor connecting cilium): ABHD10, ACAD11, ADCY5, ALDH1L1, ARHGAP31, B4GALT4, BFSP2, BOC, C3orf27, CCDC37, CCDC80, CD200R1, CD96, CHST13, CHST2, CLDND1, DNAJB8, DZIP3, EFCAB12, FAM162A, FSTL1, GCSAM, GP9, GPR128, GPR15, GRAMD1C, HMCES, IFT122, IFT57, IMPG2, IQCB1, KIAA1257, KLF15, KY, LSAMP, MAATS1, MINA, NPHP3, NXPE3, OR5AC2, OR5K1, OR5K3, PARP9, PLCXD2, PPP2R3A, RHO, SIDT1, SLC9C1, SNX4, TAGLN3, TMEM108, TMPRSS7, TPRA1, TXNRD3NB, UPK1B, UROC1, WDR5B, ZPLD1
Module 88 (enriched for mitochondrial respiratory chain complex I assembly): ACAD9, ATP5A1, ATP5B, ATP5C1, ATP5D, ATP5E, ATP5F1, ATP5H, ATP5I, ATP5J, ATPAF2, BCS1L, C12orf65, C17orf89, C1QBP, CARS2, COA3, COA5, COA6, COA7, COQ2, COQ3, COQ4, COQ5, COQ6, COQ7, COX10, COX11, COX14, COX15, COX16, COX17, COX18, COX19, COX4I1, COX5A, COX5B, COX6B1, COX6C, COX7C, CYC1, CYCS, DARS2, DDX28, DLD, EARS2, ECSIT, FASTKD5, FOXRED1, FTSJ2, GFM2, GLRX5, GRSF1, GTPBP10, GTPBP8, HARS2, HIGD2A, IBA57, ICT1, ISCA1, ISCA2, KIAA0391, LARS2, LIAS, LIPT1, LRPPRC, MALSU1, MCAT, MDH2, METTL17, MIPEP, MRPL1, MRPL10, MRPL15, MRPL17, MRPL18, MRPL24, MRPL41, MRPL43, MRPL46, MRPS11, MRPS12, MRPS23, MRPS31, MRPS6, MRRF, MTERF3, MTERF4, MTFMT, MTG1, MTG2, MTIF2, MTIF3, MTO1, MTRF1L, NARS2, NDUFA10, NDUFA11, NDUFA2, NDUFA3, NDUFA5, NDUFA6, NDUFA8, NDUFA9, NDUFAF1, NDUFAF3, NDUFAF4, NDUFAF5, NDUFAF6, NDUFAF7, NDUFB10, NDUFB2, NDUFB3, NDUFB4, NDUFB5, NDUFB6, NDUFB7, NDUFB8, NDUFB9, NDUFC1, NDUFC2, NDUFS1, NDUFS2, NDUFS3, NDUFS5, NDUFS7, NDUFS8, NDUFV1, NDUFV2, NFU1, NGRN, NOA1, NSUN4, NUBPL, PDE12, PDSS1, PDSS2, PET100, PET117, POLG, PYURF, RMND1, RNMTL1, RPUSD3, RTN4IP1, SCO1, SCO2, SLC25A51, SSBP1, SURF1, TBRG4, TFAM, TFB1M, TIMMDC1, TMEM242, TMEM261, UQCR10, UQCRB, UQCRC1, UQCRC2, UQCRFS1, UQCRQ, WARS2, YBEY
Module 89: ACADM, C6orf223, EIF5B, LDLRAD2, PTGES2, TBC1D9B, ZNF107
Module 90: ABCD4, ABHD12B, ACOT1, ACOT6, ACTN1, ACYP1, ADAM20, ADAM21, ALDH6A1, ANGEL1, AREL1, ARG2, ATL1, ATXN3, BDKRB2, BMP4, C14orf1, C14orf182, C14orf183, C14orf37, CCDC175, CCDC176, CGRRF1, CHURC1, CIPC, CNIH1, DACT1, DCAF5, DNAAF2, DNAL1, DPF3, ESR2, EXD2, FBXO33, FBXO34, FLVCR2, FOS, GALNT16, GCAT, GCH1, GMFB, GNG2, GPATCH2L, GPHN, HEATR4, JDP2, JKAMP, KCNH5, LGALS3, LRRC74A, LTBP2, MAP3K9, MAPK1IP1L, MIA2, MLH3, NID2, NIN, NOXRED1, NRXN3, NUMB, PCNX, PELI2, PGF, PLEK2, PLEKHD1, PLEKHH1, POMT2, PPP2R5E, PRKCH, PROX2, PTGDR, PTGER2, RAB15, RDH11, RDH12, RGS6, RHOJ, RPS6KA5, RTN1, SAMD15, SGPP1, SIPA1L1, SIX6, SLC10A1, SMOC1, SPTB, SYNDIG1L, SYNE2, TCL1B, TGFB3, TMEM229B, TMEM63C, TTC9, TTLL5, TXNDC16, VASH1, VIPAS39, VRTN, VSX2, VTI1B, ZBTB1, ZBTB25, ZC2HC1C, ZDHHC22, ZFYVE1, ZFYVE26, ZNF410
Module 91 (enriched for muscle myosin complex): ACADVL, ACAP1, ADORA2B, AIPL1, AKAP10, ALDH3A1, ALDH3A2, ALKBH5, ALOX12B, ALOX15, ALOX15B, ALOXE3, ANKFY1, ARHGAP44, ARHGEF15, ARRB2, ASGR1, ASGR2, ASPA, ATP1B2, ATP2A3, ATPAF2, BCL6B, C17orf107, C17orf49, C17orf51, C17orf59, C17orf74, CAMKK1, CAMTA2, CCDC144A, CCDC144NL, CCDC42, CD68, CDRT1, CDRT15, CDRT15L2, CENPV, CHD3, CHRNB1, CHRNE, CLEC10A, CTNS, CXCL16, CYB5D2, DHRS7B, DHRS7C, DLG4, DNAH2, DNAH9, DRG2, DVL2, DYNLT1, EFNB3, ENO3, EVPLL, FAM64A, FBXO39, FBXW10, FGF11, FOXO3, FXR2, GABARAP, GAS7, GID4, GLP2R, GP1BA, GRAP, GSG2, GUCY2D, HES7, HIC1, HS3ST3A1, HS3ST3B1, INCA1, KCNJ12, KCTD11, KIAA0753, KIF1C, KRBA2, KRT16, LLGL1, LRRC48, LRRC75A, MAPK7, MED31, MFAP4, MFSD6L, MIEF2, MINK1, MYH1, MYH10, MYH2, MYH3, MYH4, MYH8, MYO15A, MYOCD, NAA38, NDEL1, NEURL4, NLGN2, NLRP1, NT5M, NTN1, ODF4, OR1A1, OR1A2, OR1D5, OR1E2, OR1G1, OR3A1, OR3A3, OVCA2, P2RX1, P2RX5, PEMT, PER1, PIK3R5, PIRT, PITPNA, PITPNM3, PLD2, PLD6, PLSCR3, PMP22, PRPSAP2, RABEP1, RAI1, RANGRF, RASD1, RCVRN, RNF167, RNF222, SAT2, SCIMP, SERPINF1, SERPINF2, SHBG, SLC13A5, SLC16A13, SLC25A11, SLC25A35, SLC2A4, SLC47A1, SLC47A2, SLC52A1, SLC5A10, SMCR8, SMTNL2, SMYD4, SOX15, SPDYE4, SPECC1, SPEM1, SPNS2, SPNS3, STX8, TBC1D28, TEKT1, TEKT3, TLCD2, TM4SF5, TMEM102, TMEM107, TMEM220, TMEM256, TMEM88, TMEM95, TNFRSF13B, TNFSF12, TNFSF13, TNK1, TOM1L2, TRIM16, TRIM16L, TRPV2, TRPV3, TTC19, TVP23B, TVP23C, UBB, ULK2, USP43, USP6, VAMP2, WDR16, WSCD1, XAF1, ZBTB4, ZFP3, ZNF18, ZNF232, ZNF286A, ZNF287, ZNF594, ZNF624, ZSWIM7, ZZEF1
Module 92 (enriched for endocytic recycling): ACAP2, ARF6, DENND4C, EXOC8, RAB10, RAB35, RAB8A, RABIF, RALGAPB, SBF1, SBF2
Module 93 (enriched for cholesterol efflux): ABCG4, ACAT1, ADAMTS8, ANKK1, APOA1, APOA4, APOA5, APOC3, BACE1, BLID, C11orf71, C11orf87, C11orf88, CCDC153, CLDN25, CRYAB, DDI1, DLAT, DSCAML1, EXPH5, FOXR1, FXYD2, FXYD6, GUCY1A2, HTR3A, KDELC2, MPZL2, MPZL3, NXPE1, NXPE2, NXPE4, OR4D5, PDZD3, PHLDB1, PIWIL4, PVRL1, RAB39A, RDX, RNF214, TEX12, TIMM8B, TMEM136, TMPRSS5, TTC12, TTC36, UBASH3B, UPK2, ZC3H12C
Module 94 (enriched for regulation of cholesterol biosynthetic process): ACACA, ACAT2, AGPAT6, CERS6, CHP1, FASN, FDFT1, FDPS, LSS, MSMO1, MVD, SLC25A1, SQLE
Module 95 (enriched for negative regulation of mitotic cell cycle): ACBD6, ADORA1, ANGEL2, ARL8A, ASCL5, ATP2B4, AVPR1B, BATF3, BRINP3, BTG2, C1orf106, C1orf116, C1orf186, C4BPA, C4BPB, CACNA1S, CD34, CDK18, CHI3L1, CHIT1, CNTN2, CR1, CR1L, CR2, CRB1, CTSE, DSTYK, EIF2D, ELK4, FAIM3, FAM163A, FAM71A, FCAMR, FLVCR1, GOLT1A, GPR25, GPR37L1, HHAT, HHIPL2, HSD11B1, IGFN1, IKBKE, IL10, IL19, IL20, IRF6, IVNS1ABP, KCNH1, KCNK2, KDM5B, KIF21B, KLHDC8A, KLHL12, LAD1, LAMB3, LAX1, LEMD1, LGR6, LHX9, LMOD1, LPGAT1, LRRN2, MAPKAPK2, MARC1, MFSD4, MIXL1, MYBPH, MYOG, NENF, NFASC, NMNAT2, OPTC, PFKFB2, PIGR, PIK3C2B, PLEKHA6, PM20D1, PPP1R12B, PRELP, PROX1, PTPN7, RAB29, RCOR3, REN, RGS18, RNPEP, RPS6KC1, SERTAD4, SHISA4, SLC26A9, SLC45A3, SWT1, TATDN3, TMCC2, TMEM183A, TMEM206, TMEM81, TMEM9, TNFSF4, TNNI1, TRAF3IP3, YOD1, ZBED6
Module 96: ABCA10, ACBD7, CBLC, CEACAM4, FRMD3, GPR148, KLHL10, TAX1BP3
Module 97 (enriched for negative regulation of peptidyl-serine phosphorylation): ACER1, APBB1, NEK9, PPM1F, SP3
Module 98 (enriched for positive regulation of peptidyl-serine phosphorylation of STAT protein): ACER2, ACO1, ADAMTSL1, ALDH1B1, ANKRD18A, ANKRD20A2, APTX, AQP7, ARHGEF39, ARID3C, B4GALT1, BAG1, BNC2, C9orf131, C9orf24, C9orf72, CA9, CAAP1, CBWD1, CCDC107, CCIN, CCL19, CCL21, CCL27, CD274, CD72, CNTFR, CNTLN, CNTNAP3, CNTNAP3B, CREB3, DCAF10, DCAF12, DCTN3, DDX58, DNAI1, DNAJA1, DNAJB5, ELAVL2, ENHO, EQTN, EXOSC3, FAM154A, FAM166B, FAM205A, FAM214B, FAM219A, FAM221B, FANCG, FBXO10, FRMPD1, GALT, GBA2, GLDC, GLIPR2, GNE, GRHPR, HINT2, HRCT1, IFNA1, IFNA10, IFNA13, IFNA14, IFNA16, IFNA17, IFNA2, IFNA21, IFNA4, IFNA5, IFNA6, IFNA7, IFNA8, IFNB1, IFNE, IFNK, IFNW1, IGFBPL1, IL11RA, INSL4, INSL6, KDM4C, KIAA1045, KIF24, KLHL9, LINGO2, LRRC19, LURAP1L, MELK, MOB3B, MPDZ, MSMP, NDUFB6, NFIB, NFX1, NOL6, NPR2, NUDT2, OR13J1, OR2S2, PAX5, PDCD1LG2, PGM5, PIGO, PPAPDC2, PRSS3, PTPLAD2, PTPRD, RANBP6, RCL1, RECK, RLN1, RNF38, RPS6, RUSC2, SH3GL2, SHB, SIGMAR1, SIT1, SLC24A2, SLC25A51, SNAPC3, SPAG8, SPATA31A6, SPATA31A7, SPATA6L, SPINK4, STOML2, TAF1L, TEK, TESK1, TMEM215, TMEM8B, TOMM5, TOPORS, TPD52L3, TPM2, TRMT10B, TTC39B, TYRP1, UBAP2, UNC13B, VLDLR, ZBTB5, ZDHHC21, ZNF658
Module 99: ANKRD6, B3GAT2, BACH2, BAI3, BCKDHB, C6orf163, C6orf165, C6orf203, C6orf57, CGA, CNR1, COL12A1, COL19A1, COX7A2, DCBLD1, DDO, DDX43, DOPEY1, DPPA5, DSE, EPHA7, EYS, FAM135A, FAM46A, FILIP1, GABRR1, GJA10, GJB7, GRM1, HS3ST5, HTR1B, HTR1E, IBTK, IMPG1, KCNQ5, KHDC1, KHDC1L, KHDC3L, KHDRBS2, KIAA1919, LGSN, MB21D1, ME1, MEI4, METTL24, MTO1, MTRNR2L9, MYO6, NKAIN2, NT5DC1, NT5E, OR2A4, OSTM1, PLN, PRSS35, RWDD2A, SH3BGRL2, SLC17A5, SLC22A16, SLC35F1, SMAP1, SNX14, SPACA1, ZUFSP
Module 100 (enriched for interstrand cross-link repair): APITD1, BRCA2, BRIP1, C17orf70, C19orf40, ERCC1, ERCC4, FANCA, FANCC, FANCD2, FANCE, FANCF, FANCG, FANCI, FANCL, FANCM, MCM8, MCM9, RAD51, RAD51B, RAD51C, RAD51D, RFWD3, RNASEH2A, RNASEH2B, RNASEH2C, RNF168, SFR1, SLX4, STRA13, UBE2T, XRCC1, XRCC2, XRCC3
Module 101: ACKR3, AGXT, ANKMY1, ANO7, ARL4C, ATG4B, BOK, C2orf82, CAPN10, CHRND, CHRNG, D2HGDH, DGKD, DUSP28, ECEL1, EFHD1, ESPNL, FARP2, GAL3ST2, GPC1, GPR35, HDAC4, HES6, ILKAP, KIF1A, KLHL30, KLKB1, NEU2, NEU4, NGEF, NMUR1, OTOS, PRLH, RAB17, RAMP1, RBM44, SH3BP4, SNED1, SP140, STK25, TM4SF20, TRAF3IP1, USP40
Module 102 (enriched for canonical glycolysis): ACACA, ACLY, AGPAT6, CERS6, CHP1, FASN, GPI, HK2, HLCS, PCGF1, PFKP, PGP, SLC25A1, TMEM120B, VKORC1L1
Module 103 (enriched for glycogen metabolic process): FOXK1, FOXK2, GSK3A, GSK3B, GSKIP, HECTD1, KCNK16, RANBP3, UBALD1, UBALD2, UBE2G1
Module 104 (enriched for basal plasma membrane): AGO1, AGO4, AKIRIN1, AKR1A1, ANKRD13C, ATG4C, ATPAF1, B4GALT2, BEND5, BEST4, BMP8A, BMP8B, BSND, C1orf123, C1orf177, C1orf228, C1orf50, C1orf87, C8A, CC2D1B, CCDC17, CCDC24, CCDC30, CDCP2, CITED4, CLDN19, COL24A1, COL9A2, CPT2, CTBS, CTH, CYB5RL, CYP2J2, CYP4X1, DHCR24, DIO1, DLGAP3, DMRTA2, DNALI1, EDN2, EFCAB14, EPHA10, EPS15, ERI3, ERMAP, EVA1B, EXO5, EXTL1, FAAH, FAM151A, FAM159A, FAM183A, FAM46B, FNDC5, FOXE3, FOXJ3, GJA9, GJB5, GPX7, GUCA2B, HECTD3, HEYL, HIVEP3, HOOK1, HPCA, HPCAL4, HPDL, HYI, IFI44L, INPP5B, KCNQ4, KIAA0319L, KLF17, KNCN, LAPTM5, LDLRAD1, LEPRE1, LRRC42, LURAP1, MAST2, MFSD2A, MIER1, MPL, MUTYH, MYCBP, MYCL, NKAIN1, NT5C1A, OSCP1, OXCT2, PCSK9, PDZK1IP1, PLA2G12A, PLK3, PODN, POMGNT1, PPAP2B, PPT1, PTCH2, PTPRF, RAB3B, RAD54L, RIMKLA, RIMS3, RPE65, RSPO1, SAMD13, SCMH1, SGIP1, SLC1A7, SLC5A9, SLC6A9, SLFNL1, SMAP2, SPATA6, ST3GAL3, SZT2, TACSTD2, TAL1, TCTEX1D1, TCTEX1D4, TEKT2, TESK2, TIE1, TMCO2, TMEM125, TMEM53, TMEM61, TMEM69, TSPAN1, TTC22, TXNDC12, WDR65, WDR78, YIPF1, ZBTB8A, ZCCHC11, ZFP69, ZFP69B, ZFYVE9, ZMYND12, ZNF362, ZNF684, ZNF691, ZSWIM5, ZYG11B
Module 105 (enriched for anchored component of membrane): AARD, ADCK5, ADCY8, ARC, ARHGAP39, BAI1, C8orf33, C8orf76, C8orf82, CCDC166, CHRAC1, COL14A1, COL22A1, COMMD5, CYHR1, CYP11B2, DENND3, DGAT1, EEF1D, ENPP2, FAM135B, FAM83H, FBXL6, FBXO32, FER1L6, FOXH1, GLI4, GML, GPAA1, GPIHBP1, GPR20, GPT, GRINA, GSDMC, GSDMD, HGH1, KCNK9, KCNQ3, KHDRBS3, KIFC2, KLHL38, LRRC14, LRRC24, LRRC6, LY6D, LY6E, LY6H, LY6K, LYNX1, LYPD2, MAF1, MAFA, MAPK15, MFSD3, MROH1, MROH6, MTSS1, NAPRT, NRBP2, OC90, PARP10, PLEC, PPP1R16A, PSCA, PYCRL, RGS22, RHPN1, RNF139, SCRIB, SCRT1, SHARPIN, SLA, SLC39A4, SLC45A4, SLC52A2, SLURP1, SNTB1, SPATC1, ST3GAL1, TG, THEM6, TIGD5, TMEM249, TOP1MT, TRAPPC9, TSNARE1, TSTA3, WISP1, ZC3H3, ZFP41, ZNF16, ZNF250, ZNF34, ZNF517, ZNF623, ZNF696, ZNF7, ZNF707
Module 106 (enriched for chondroitin sulfate biosynthetic process): ACOT4, CSPG5, GRIN2C, PRDM9, RECQL5, ZNF641
Module 107 (enriched for regulation of protein kinase activity): ACOT8, CNTNAP3B, CSNK2B, FSCB, SLC27A4
Module 108 (enriched for peroxisomal membrane): ACBD5, ACOX1, AMFR, C12orf49, CYB5B, FAF2, FITM2, HSD17B4, MBTPS1, PEX1, PEX10, PEX12, PEX13, PEX14, PEX16, PEX19, PEX2, PEX26, PEX3, PEX5, PEX6, PEX7, SCAP, SCD, SCP2, SREBF1, TMEM41A, UBE2G2
Module 109: ABCF3, ACOX3, CRYGS, FNDC4, GP9, MAP3K13, RTP1, WDR35
Module 110 (enriched for exonucleolytic nuclear-transcribed mRNA catabolic process involved in deadenylation-dependent decay): AVEN, DIS3L, FOCAD, HBS1L, IKZF3, PELO, SKIV2L, TTC37
Module 111 (enriched for regulation of vasoconstriction): ACP5, ACSBG2, ACTL9, ADAMTS10, AKAP8, ANGPTL6, ANKLE1, ARHGEF18, ASF1B, BEST2, BST2, C19orf38, C19orf44, C19orf66, C19orf80, C3, CACNA1A, CALR, CALR3, CAMSAP3, CASP14, CC2D1A, CCDC151, CCDC159, CD209, CD97, CDKN2D, CERS4, CIB3, CLEC17A, CLEC4G, CLEC4M, CNN1, COL5A3, CPAMD8, CYP4F11, CYP4F12, CYP4F2, CYP4F22, CYP4F3, DAND5, DDX39A, DNAJB1, DNASE2, DOCK6, ELAVL3, EMR3, EPOR, EPS15L1, EVI5L, FBN3, FBXW9, FCER2, GCDH, GIPC1, HOOK2, ICAM1, ICAM3, IER2, IL12RB1, IL27RA, INSL3, KANK2, KLF1, LPHN1, LPPR2, LYL1, MAN2B1, MARCH2, MAST1, MBD3L1, MBD3L2, MCOLN1, MRI1, MYO1F, NANOS3, NCAN, NOTCH3, NWD1, OCEL1, OR10H1, OR10H2, OR10H3, OR10H5, OR1M1, OR7A5, OR7C1, OR7C2, OR7D2, OR7G1, OR7G3, P2RY11, PALM3, PCP2, PDE4A, PEX11G, PGLYRP2, PLVAP, PODNL1, PRDX2, PSPN, QTRT1, RAB3A, RAB3D, RAD23A, RFX1, RFX2, RGL3, RLN3, RTBDN, SLC1A6, SLC25A42, SLC5A5, SMIM7, STX10, STXBP2, SWSAP1, SYCE2, TMED1, TMEM205, TMEM38A, TNFSF14, TNPO2, TSPAN16, TYK2, UNC13A, VAV1, WDR83OS, YIPF2, ZGLP1, ZNF121, ZNF136, ZNF266, ZNF333, ZNF358, ZNF433, ZNF439, ZNF441, ZNF442, ZNF443, ZNF486, ZNF490, ZNF564, ZNF625, ZNF627, ZNF653, ZNF69, ZNF700, ZNF709, ZNF763, ZNF791, ZNF844, ZNF878, ZSWIM4
Module 112 (enriched for cellular response to gamma radiation): ADRM1, ATM, CDKN1A, CENPF, CHEK2, CSNK2A2, MDM2, MDM4, PPM1D, PPM1G, RPL22, TP53, TP53BP1, UBE2K, USP28, USP42, USP7, ZNF699
Module 113 (enriched for secretory granule): ACPT, ADM5, ALDH16A1, ASPDH, ATF5, BCAT2, BRSK1, BSPH1, C19orf73, C19orf84, C5AR1, C5AR2, CA11, CABP5, CALM3, CBLC, CCDC114, CCDC155, CCDC61, CCDC8, CCDC9, CD37, CGB2, CGB5, COX6B2, CPT1C, CRX, CYTH2, DACT3, DBP, DHDH, DHX34, DKKL1, DMRTC2, DNAAF3, ELSPBP1, EMC10, EML2, ERF, ERVV-1, EXOC3L2, FAM71E1, FAM83E, FCGRT, FGF21, FKRP, FLT3LG, FOXA3, FUT1, FUT2, FUZ, GNG8, GPR32, GRIN2D, GYS1, HIF3A, HIPK4, IGFL1, IL11, IL4I1, ISOC2, IZUMO1, KCNC3, KCNJ14, KIR2DL1, KLK10, KLK11, KLK12, KLK2, KLK3, KLK4, KLK6, KLK7, KPTN, LAIR1, LAIR2, LILRB5, LIM2, LIN7B, LIPE, LMTK3, LRRC4B, MEIS3, MYBPC2, MYH14, MYPOP, NAPSA, NLRP11, NLRP9, NOSIP, NPAS1, NTF4, NTN5, OPA3, PGLYRP1, PLA2G4C, PNMAL1, PNMAL2, PPFIA3, PPP1R12C, PPP1R15A, PPP5C, PRKD2, PRRG2, PRX, PSG2, PTGIR, PTOV1, PTPRH, PVRL2, QPCTL, RASIP1, RCN3, RSPH6A, SHISA7, SIGLEC11, SIGLEC12, SIGLEC5, SIGLEC8, SIGLEC9, SIGLECL1, SLC17A7, SLC8A2, SPACA4, SPHK2, SPIB, SULT2A1, SULT2B1, SYNGR4, TBC1D17, TEAD2, TMC4, TMEM143, TMEM160, TMEM86B, TNNI3, TPRX1, TSKS, TULP2, VN1R4, VSIG10L, VSTM1, ZNF114, ZNF155, ZNF225, ZNF610, ZNF665, ZNF816, ZNF880
Module 114 (enriched for detection of chemical stimulus involved in sensory perception of bitter taste): ABCC9, ACRBP, ACSM4, AICDA, AKAP3, APOBEC1, APOLD1, ATN1, B4GALNT3, BCL2L14, C12orf4, C12orf57, C12orf60, C12orf71, C1RL, C1S, C3AR1, CACNA1C, CAPZA3, CD163, CD163L1, CD27, CD4, CLEC12A, CLEC12B, CLEC1A, CLEC1B, CLEC2B, CLEC2D, CLEC4C, CLEC4D, CLEC4E, CLEC6A, CLEC9A, CLSTN3, COPS7A, CREBL2, DPPA3, DYRK4, EMP1, ENO2, FGF6, FOXJ2, GABARAPL1, GALNT8, GDF3, GNB3, GPR162, GPR19, GPRC5A, GPRC5D, GRIN2B, GSG1, GYS2, HEBP1, HIST4H4, IAPP, KCNA1, KCNA5, KCNA6, KCNJ8, KIAA1467, KLRB1, KLRC1, KLRC4, KLRD1, KLRF1, KLRG1, LAG3, LMO3, LPAR5, LPCAT3, LRP6, LRRC23, LTBR, MANSC4, MFAP5, MLF2, NECAP1, NTF3, PIANP, PKP2, PLEKHG6, PRB1, PRB4, PRH2, PTHLH, PTMS, PTPN6, PTPRO, PZP, RBP5, RERGL, SCNN1A, SLC2A3, SLCO1C1, ST8SIA1, STYK1, TAPBPL, TAS2R13, TAS2R20, TAS2R30, TAS2R31, TAS2R7, TM7SF3, TMEM52B, TNFRSF1A, VAMP1, VWF, YBX3, ZNF384
Module 115 (enriched for cyclin-dependent protein kinase holoenzyme complex): CCNA2, CCNB1, CDC25B, CKS2, CUL1, DBF4, FBXO5, FOXM1, LIN37, LIN54, SKP2
Module 116: ACSL1, CDKN2AIP, COL27A1, ENPP6, GUCY1A3, SLC20A2
Module 117 (enriched for nervous system process): ADD1, APBB2, ATP10D, ATP8A1, BEND4, CCKAR, CHRNA9, CNGA1, COMMD8, CORIN, CWH43, DCAF4L1, FAM114A1, FRYL, GABRA4, GABRB1, GABRG1, GRXCR1, GUF1, JAKMIP1, KCNIP4, KCTD8, KLHL5, LDB2, LIMCH1, MRFAP1L1, N4BP2, NIPAL1, NWD2, OCIAD1, OCIAD2, PCDH7, PGM2, POLN, PPP2R2C, RAB28, RELL1, S100P, SH3TC1, SHISA3, SLAIN2, SLBP, SLC10A4, SLC34A2, SLIT2, SMIM14, STIM2, TBC1D1, TEC, TLR10, TLR6, TMEM156, TXK, UCHL1, WDR19, ZAR1, ZCCHC4
Module 118 (enriched for serine-type endopeptidase inhibitor activity): AAR2, ACTL10, ADA, ADIG, ADNP, ASIP, ASXL1, ATP9A, BCAS4, BLCAP, BPI, BPIFA1, BPIFA2, BPIFA3, BPIFB1, BPIFB2, BPIFB3, BPIFB4, BPIFB6, C20orf144, C20orf173, C20orf24, CBFA2T2, CCM2L, CD40, CDH22, CDK5RAP1, CEBPB, CEP250, CHD6, CNBD2, COMMD7, COX4I2, CPNE1, CTSA, CTSZ, DEFB115, DEFB116, DEFB118, DEFB119, DEFB121, DEFB123, DEFB124, DLGAP4, DNMT3B, DUSP15, EDEM2, EPB41L1, EPPIN, ERGIC3, FAM209A, FAM65C, FAM83C, FOXS1, GDAP1L1, GDF5, GGT7, GHRH, GSS, GTSF1L, HCK, HM13, ID1, IFT52, ITCH, JPH2, KCNB1, KCNK15, KCNS1, KIAA1755, KIF3B, L3MBTL1, LBP, LPIN3, MANBAL, MAP1LC3A, MATN4, MMP24, MMP9, MTRNR2L3, MYH7B, MYL9, MYLK2, NCOA3, NCOA6, NECAB3, NNAT, NOL4L, OCSTAMP, OSER1, PABPC1L, PCIF1, PHF20, PI3, PIGU, PKIG, PLAGL2, PLTP, POFUT1, PPP1R16B, PREX1, PROCR, PTGIS, PTPRT, PXMP4, R3HDML, RALY, RBL1, RBPJL, REM1, RIMS4, RNF114, SAMHD1, SCAND1, SDC4, SERINC3, SGK2, SLA2, SLC12A5, SLC13A3, SLC2A10, SLC32A1, SLC35C2, SLPI, SNTA1, SOGA1, SPAG4, SPATA2, SPATA25, SPINT3, SPINT4, SRC, SRSF6, STAU1, STK4, SULF2, SUN5, TFAP2C, TGIF2, TGM2, TLDC2, TM9SF4, TNNC2, TOMM34, TOX2, TP53INP2, TP53TG5, TRPC4AP, TSHZ2, TTLL9, TTPAL, VSTM2L, WFDC10A, WFDC10B, WFDC11, WFDC12, WFDC13, WFDC2, WFDC3, WFDC5, WFDC6, WFDC8, WFDC9, WISP2, XKR7, YWHAB, ZFP64, ZHX3, ZNF341, ZNFX1, ZSWIM1, ZSWIM3
Module 119: ACTA1, ADCK3, C1orf198, C1orf35, CAPN9, CCDC185, FBXO28, GALNT2, HIST3H3, LBR, NTPCR, OBSCN, PRSS38, PYCR2, SIPA1L2, SLC35F3, TRIM17, TRIM67, WNT3A, ZNF695
